BF-53-AT13_0.01uM
Homo sapiens, Harmonizome dataset NIBR DRUG-seq U2OS MoA Box Gene Expression Profiles

Dose=0.01uM, 8-chloro-N-(4-(methylcarbamoyl)pyridin-2-yl)spiro[chroman-2,4'-piperidine]-1'-carboxamide, scd inhibitor targeting SCD (Novartis, 46913826)

Link: https://pubchem.ncbi.nlm.nih.gov/compound/46913826
Set type: drug perturbation
Association: gene-drug perturbation associations by differential expression of gene following drug perturbation
Measurement: gene expression by RNA-seq

Increased expression (3):
GAPDH, RPS9, PHPT1
